# LJP006 HS578T 24H-Y-39983-10

Organism: Homo sapiens
Source: Enrichr library LINCS L1000 Chem Pert
Set type: genes differentially expressed after treatment with a drug or compound
Resource: https://clue.io/

Up-regulated or higher (71):
- ABR (ABR activator of RhoGEF and GTPase)
- STX1A (syntaxin 1A)
- CES2 (carboxylesterase 2)
- ALOX5 (arachidonate 5-lipoxygenase)
- ZDHHC11 (zDHHC palmitoyltransferase 11)
- ADAM28 (ADAM metallopeptidase domain 28)
- LOC728855
- H2BC8 (H2B clustered histone 8)
- PTGER2 (prostaglandin E receptor 2)
- SPINT1 (serine peptidase inhibitor, Kunitz type 1)
- NQO1 (NAD(P)H quinone dehydrogenase 1)
- DPP4 (dipeptidyl peptidase 4)
- SLC5A3 (solute carrier family 5 member 3)
- TIMP3 (TIMP metallopeptidase inhibitor 3)
- ADD3 (adducin 3)
- SLC52A2 (solute carrier family 52 member 2)
- RTL8C (retrotransposon Gag like 8C)
- HSPA6 (heat shock protein family A (Hsp70) member 6)
- SLC1A3 (solute carrier family 1 member 3)
- EREG (epiregulin)
- AREG (amphiregulin)
- ZSWIM8 (zinc finger SWIM-type containing 8)
- DIAPH2 (diaphanous related formin 2)
- HSBP1 (heat shock factor binding protein 1)
- TPPP3 (tubulin polymerization promoting protein family member 3)
- CD9 (CD9 molecule)
- THAP11 (THAP domain containing 11)
- RAD9A (RAD9 checkpoint clamp component A)
- ANKRD10 (ankyrin repeat domain 10)
- TERF2 (telomeric repeat binding factor 2)
- GFUS (GDP-L-fucose synthase)
- BTG3 (BTG anti-proliferation factor 3)
- ZFP36L2 (ZFP36 like 2 zinc finger CCCH-type)
- MMD (monocyte to macrophage differentiation associated)
- SAT1 (spermidine/spermine N1-acetyltransferase 1)
- KIF5C (kinesin family member 5C)
- SLC7A8 (solute carrier family 7 member 8)
- CALML4 (calmodulin like 4)
- PRPF40A (pre-mRNA processing factor 40A)
- TMEM158 (transmembrane protein 158)
- PKM (pyruvate kinase M1/2)
- ELANE (elastase, neutrophil expressed)
- CDC25B (cell division cycle 25B)
- EVI2B (ecotropic viral integration site 2B)
- LPAR2 (lysophosphatidic acid receptor 2)
- CPE (carboxypeptidase E)
- NCOA3 (nuclear receptor coactivator 3)
- FRZB (frizzled related protein)
- H2BC5 (H2B clustered histone 5)
- MAOA (monoamine oxidase A)
- SHB (SH2 domain containing adaptor protein B)
- CCND1 (cyclin D1)
- ADORA2B (adenosine A2b receptor)
- RBM47 (RNA binding motif protein 47)
- AQP3 (aquaporin 3 (Gill blood group))
- RAP2A (RAP2A, member of RAS oncogene family)
- FKBP11 (FKBP prolyl isomerase 11)
- CD74 (CD74 molecule)
- MSLN (mesothelin)
- IRAK3 (interleukin 1 receptor associated kinase 3)
- ZNF395 (zinc finger protein 395)
- STK17B (serine/threonine kinase 17b)
- SPINK1 (serine peptidase inhibitor Kazal type 1)
- HOPX (HOP homeobox)
- CRABP1 (cellular retinoic acid binding protein 1)
- CD52 (CD52 molecule)
- RGCC (regulator of cell cycle)
- SLC1A1 (solute carrier family 1 member 1)
- FABP6 (fatty acid binding protein 6)
- LGALS4 (galectin 4)
- PELI1 (pellino E3 ubiquitin protein ligase 1)

Down-regulated or lower (101):
MTUS1 ATP5MC1 PSIP1 SCGB2A1 BLMH WNT5A VCL UGCG GTPBP8 KLF4 IGFBP5 SNAP25 WWTR1 UBL3 MATN2 MCAM NR2F2 RAMP3 SLC7A5 ATF5 ALDH5A1 ARID5B FERMT2 CLU CXCL12
MCM5 MYLK DCPS DEPP1 ENPP2 IFRD2 IFIT1 C2CD5 DST LANCL2 CIRBP IGF1R ALCAM CCN2 AKAP12 ISG15 SGK1 TCF4 CDC42 ITM2A DUT PDLIM5 UAP1 MTHFD2 GADD45B
DLC1 CADM1 FBN1 JARID2 NBN CAV2 POLE2 COL3A1 ELP1 PIR SRSF7 DMD BTBD3 TCTA DUSP14 GNAS GADD45A STC2 LMCD1 PCCB STAT1 PSAT1 KRT15 SCGB1D2 VWF
CTPS1 BGN SFN KRT14 CCN1 AP2B1 SERPINE1 PEX11A STMN1 SRSF3 DEFB1 KIF2C TGFBR3 TP53 GATM SOX4 HIGD1A ATP1B1 EDNRB TRMT5 BAG2 INHBA ID4 HMOX1 CAV1
EDN1
